Gene set: doxycycline DB00254 human GSE11422 sample 2573
Species: Homo sapiens
Database: Enrichr library Drug Perturbations from GEO
Study: GSE11422
Set type: genes differentially expressed after treatment with a drug or compound
Resource: http://www.ncbi.nlm.nih.gov/geo/

Up-regulated or higher (215):
C1orf105, LIN52, GABPB1, CDC42-IT1, IRAK2, BPIFC, EOGT, MTIF3, LOC100131131, SNORC, AQP12A, LMO3, EPRS1, KRTAP9-3, TDG, NR1I2, GPAT3, PCDH9, PCDHB15, SCUBE3, SLC22A11, LINC00442, EFCAB13, EXOC6B, STK32B,
ITIH3, SERP1, STYXL2, YOD1, IL1A, PPP2R3C, GIMAP5, ZNF333, TTPA, NKAPL, TTLL11, TAFA1, KCTD4, DDX25, LAD1, HOXA1, TMEM132D, SLC9A5, FGF19, ZBTB5, SLC3A1, PRKAB2, TOM1L2, KBTBD8, CLPTM1,
SLC2A14, MTMR9, LOC100507419, PAFAH2, NTF4, MCRIP1, SAMD15, TMEM64, SHE, AMER3, DIRAS2, SYS1, ADAD1, UVRAG, KCNJ2, SLC7A11, CASC11, PLXDC2, S100A4, IFT172, LINC00317, CRADD, ZFHX4-AS1, FHIP2A, ENPP4,
TIGD4, SLC6A17, ZYG11A, POU4F2, ST3GAL2, VPREB3, CCDC148, SMLR1, TMEM213, SLCO2A1, LRRC37A11P, ODAD1, RBM45, SH3YL1, PCDHGB2, LENEP, TECRL, HIF1AN, FABP7, DET1, PDIK1L, C11orf42, LOC101927592, BRWD1-AS1, SSBP1,
DEFB127, BCAR3, C6orf136, CSF2, SLC4A8, OTUD3, HS3ST1, SCUBE1, MMAA, CCM2L, TREML4, USP53, SIGLEC9, PTPN21, CMKLR2-AS, PKDCC, CLSTN2, RFTN1, ALKAL2, ADRA1B, RABGGTA, ANKRD46, CHIC1, ZMAT3, FAH,
SLC25A22, ABITRAM, NDP, HSD3B1, SYT16, SCG2, UNC13C, TCN2, MMP10, TNFRSF10C, SIRT4, C1QTNF9, USP43, EGF, ANKRD34B, KPNA5, PACERR, SLC41A3, IL13RA2, MGC24103, SERPINF2, KLRB1, SLC36A2, PSG1, HEATR9,
LOH12CR2, PITPNM3, CDYL2, PCTP, VWA5B1, GASK1B, COIL, PHF12, MEGF11, LOC403312, DCUN1D3, FAM167A, ARMC3, ACTR3C, POU2AF3, SMIM13, LIPT1, TMEM17, ABCC9, SMIM10, TRIML1, RPL23AP82, CELF2, ID4, PARD6B,
SPATA32, ASB5, UPK1B, FAHD2CP, SFXN4, LMOD3, TYMSOS, ADAM29, USP26, CSGALNACT1, ZNF736, FA2H, GABPA, TNFRSF10D, ISL1, TBC1D21, VGF, PRDM1, DSC2, STK31, ESRP1, CCDC167, ETFBKMT, FBXO27, GDPD3,
CRYGB, PCSK6, F2, SERPINA13P, TMC7, DCP2, COL11A1, LOC100132735, ATAD2B, LILRB2, RNF8, TFF2, SPATA16, GLB1L2, KLHL15

Down-regulated or lower (385):
CTIF MEIOC DMRT2 LOC100130264 FAM222B SLC22A14 ARHGEF16 ZNF22-AS1 CAMKV CHD8 RAB38 OSGEP ENDOU SERPINA11 TRMT112 UBE2M SMNDC1 MEX3C ECSCR LINC00844 BEX3 LTBP1 MDK CCNE2 SLC33A2
PHC1 PIGP GLI1 SCGB1D1 SMTNL2 REPIN1 PNPLA5 TCF4 TIMM21 S1PR1 IGDCC3 CASC9 ASB11 ZNF483 INHBB FMNL1 IL12B TMEM123 RWDD2B C11orf87 DCT TAC1 GNAI2 SPON1 KIAA1652
MEIS2 EMC6 ACTR3 MAJIN HORMAD1 LOC100996425 CBR3-AS1 PPDPF OGDHL CPED1 ZNF503-AS1 DVL2 DISP2 SQOR CNGA1 LOC441052 HDDC3 LHX6 C12orf42 SLC26A8 DRC8 LOC114224 SLCO1A2 MOB3A CHST15
FADS1 PILRA SRPK1 ANKRD34A TYMS TMC5 MEST ZNF613 NLE1 CHST12 ADORA2B ZNF594 NR4A3 CLEC4C PCDHA11 KIN LOC100128816 MAGEA10 PDE8B CCDC110 CHIT1 SALL1 FBXL12 DUSP3 ARG1
WT1 WDR88 AKR1E2 SIDT1 KRT6C KDM4D SPANXD DNM2 DEFT1P2 SAMD8 LRRCC1 C20orf141 NEFH PADI1 PLEKHG4 PRXL2C BMAL2 MIDN TLCD2 LOC100130256 C3orf18 LOC727916 IGKV1D-8 SNORA50C DPP8
THAP10 XCL1 AMZ1 DHX29 VASP BIRC8 PCBP3 FAM194C PPP1R2C GRHL1 NSG1 GNA13 DUSP6 PABPC4 SAMTOR NUCKS1 CEP41 WNK4 H1-0 KRT82 FGF23 H4C2 DNAJB6 EBAG9 AP4S1
SUSD5 MTLN LINC01120 KCNS3 TMEM270 PLEK2 PRXL2A OTOA SRRM4 NUTM2A CCL18 TMEM129 RAB40B ZKSCAN7 HPCA ZNF644 GAS6 TCN1 HNMT CPXM2 TMEM45B KLRG1 LUZP2 SUCLA2 NCAM2
CHCHD10 PCDH20 SLC7A3 EDIL3 UTS2 SEC31B VBP1 SUGT1P3 DACT2 ZNF772 LOC100130156 EOMES SPMIP4 NSA2 COL17A1 LOC283454 CDK2AP1 PRR14 HAND2 EML1 PP12708 FLJ37201 LTBR DLGAP1 RNF220
SGK3 ACOX2 SMIM15 KRT4 CDIPTOSP PLPP1 CST6 CBX3 ZNF580 DSP LOC90834 GPR35 NOD2 RAET1E CLCA1 GNPDA1 CENPA CYP27A1 SYNPR FRAT1 NOS1AP CLIC3 NEK4 RTN3 UCK2
PALLD CRLF2 CD300LD GDF3 MAL NUDT10 BEX1 DIRAS3 LURAP1L LARS2 SHCBP1L MMP26 GABARAP CACNG6 PRAMEF17 CRABP2 LRRTM3 KCNJ16 PDGFRL LMNTD1 LPAR1 SMCO2 PRDM12 RETREG1 RAB42
LGR5 TMEM134 INSL4 IGKV1D-13 ELAC1 KLHL24 H4C4 ACADS PDE6H SMARCD1 EIF1AY SERPINA5 KCNF1 EIF2B5 H1-4 CYTIP LOC101927811 DMKN TYRP1 ZNF22 HBP1 CHMP1B A2M CYBA SLC6A12
SUMO3 MPI TM4SF19 LAIR1 DCTN6 LOC100507468 MUC1 PNRC2 QTRT1 SPTSSB USP11 EVI2A USP27X EVC2 H1-2 MYL10 BEX2 PNRC1 KRT8P41 XDH TMED7 ZBTB38 MARCKS TMEM63B LOC100506242
PROSER2-AS1 PLD6 L1TD1 MCHR1 HAUS4 EFCAB6 GPR85 LOC100507311 S1PR3 CLDN8 DCAF12 MYL6B CYP2A7P1 SLC38A4 FKBP11 SLC34A3 PBX1 ALDH1L1-AS2 CCN2 RARB APOB HS3ST3A1 ALB GABARAPL1 H4C3
SPARCL1 LOC100996579 C10orf67 THBS2 MYO3A DLAT NECTIN2 CLDND2 NNT RBFOX2 ZNF362 FADS6 RTN2 ANAPC10 TEKT4 POLR2I PRG4 SAGE1 H4C8 CAPN3 CNTFR ONECUT1 KRT5 TMEM59 WLS
LCLAT1 GAFA2 ADCK1 NDUFAF7 DDX6 GNG11 SP8 SRGN CYTL1 OR1A1 CALM3 VSNL1 TMC3 AGPAT3 CD72 LINC01192 ADGRB1 JARID2 CADM2 CSTF2 CRISP3 ADAM9 NUMA1 PLEKHA7 PNPLA4
HACD4 CCL2 GINS1 KEL CAVIN2 FBXO38 CST9L LPGAT1 SAMSN1 ATXN2L
